Gene set: CPC007 HT29 24H-ncgc00183696-01-10.0
Species: Homo sapiens
Database: Enrichr library LINCS L1000 Chem Pert
Set type: genes differentially expressed after treatment with a drug or compound
Resource: https://clue.io/

Up-regulated or higher (100):
- KIF5C (kinesin family member 5C)
- NOSIP (nitric oxide synthase interacting protein)
- KLK13 (kallikrein related peptidase 13)
- CAT (catalase)
- IFNGR1 (interferon gamma receptor 1)
- SMC1A (structural maintenance of chromosomes 1A)
- DECR2 (2,4-dienoyl-CoA reductase 2)
- ALG12 (ALG12 alpha-1,6-mannosyltransferase)
- RAC2 (Rac family small GTPase 2)
- MVB12B (multivesicular body subunit 12B)
- TCERG1 (transcription elongation regulator 1)
- PGGT1B (protein geranylgeranyltransferase type I subunit beta)
- CRY2 (cryptochrome circadian regulator 2)
- FBXL12 (F-box and leucine rich repeat protein 12)
- ASB6 (ankyrin repeat and SOCS box containing 6)
- CEP76 (centrosomal protein 76)
- ILK (integrin linked kinase)
- DDB1 (damage specific DNA binding protein 1)
- FDFT1 (farnesyl-diphosphate farnesyltransferase 1)
- HSPG2 (heparan sulfate proteoglycan 2)
- CCL18 (C-C motif chemokine ligand 18)
- CCHCR1 (coiled-coil alpha-helical rod protein 1)
- WSB2 (WD repeat and SOCS box containing 2)
- SNCA (synuclein alpha)
- BCL6 (BCL6 transcription repressor)
- DPT (dermatopontin)
- CCDC106 (coiled-coil domain containing 106)
- TAOK2 (TAO kinase 2)
- COL8A2 (collagen type VIII alpha 2 chain)
- APOOL (apolipoprotein O like)
- TRIM13 (tripartite motif containing 13)
- ACTG1 (actin gamma 1)
- CACNG5 (calcium voltage-gated channel auxiliary subunit gamma 5)
- CDH3 (cadherin 3)
- GRID2 (glutamate ionotropic receptor delta type subunit 2)
- GART (phosphoribosylglycinamide formyltransferase, phosphoribosylglycinamide synthetase, phosphoribosylaminoimidazole synthetase)
- DTX2 (deltex E3 ubiquitin ligase 2)
- GOLGA2 (golgin A2)
- ATAD2 (ATPase family AAA domain containing 2)
- ASRGL1 (asparaginase and isoaspartyl peptidase 1)
- KCNK5 (potassium two pore domain channel subfamily K member 5)
- CFH (complement factor H)
- KCNA10 (potassium voltage-gated channel subfamily A member 10)
- GCAT (glycine C-acetyltransferase)
- C5 (complement C5)
- NR3C1 (nuclear receptor subfamily 3 group C member 1)
- CPS1 (carbamoyl-phosphate synthase 1)
- APOE (apolipoprotein E)
- XPNPEP2 (X-prolyl aminopeptidase 2)
- ADH5 (alcohol dehydrogenase 5 (class III), chi polypeptide)
- ARHGEF3 (Rho guanine nucleotide exchange factor 3)
- NALF2 (NALCN channel auxiliary factor 2)
- HLF (HLF transcription factor, PAR bZIP family member)
- DPM2 (dolichyl-phosphate mannosyltransferase subunit 2, regulatory)
- FBXW7 (F-box and WD repeat domain containing 7)
- LAMB4 (laminin subunit beta 4)
- ARIH1 (ariadne RBR E3 ubiquitin protein ligase 1)
- EDA (ectodysplasin A)
- CGA (glycoprotein hormones, alpha polypeptide)
- ANP32A (acidic nuclear phosphoprotein 32 family member A)
- GYS1 (glycogen synthase 1)
- AVIL (advillin)
- ATP5F1D (ATP synthase F1 subunit delta)
- MAP3K7 (mitogen-activated protein kinase kinase kinase 7)
- CASP1 (caspase 1)
- CACNG4 (calcium voltage-gated channel auxiliary subunit gamma 4)
- CMAS (cytidine monophosphate N-acetylneuraminic acid synthetase)
- OR10J1 (olfactory receptor family 10 subfamily J member 1)
- CCL25 (C-C motif chemokine ligand 25)
- TOP2A (DNA topoisomerase II alpha)
- AFF1 (ALF transcription elongation factor 1)
- CDK4 (cyclin dependent kinase 4)
- ATXN2L (ataxin 2 like)
- KRT5 (keratin 5)
- PTPRF (protein tyrosine phosphatase receptor type F)
- CD47 (CD47 molecule)
- DYRK2 (dual specificity tyrosine phosphorylation regulated kinase 2)
- NPFFR1 (neuropeptide FF receptor 1)
- CD93 (CD93 molecule)
- ALDH3A2 (aldehyde dehydrogenase 3 family member A2)
- ADM (adrenomedullin)
- JUN (Jun proto-oncogene, AP-1 transcription factor subunit)
- KCTD5 (potassium channel tetramerization domain containing 5)
- CIB2 (calcium and integrin binding family member 2)
- ACOX1 (acyl-CoA oxidase 1)
- CTBP2 (C-terminal binding protein 2)
- KIRREL1 (kirre like nephrin family adhesion molecule 1)
- RRP8 (ribosomal RNA processing 8)
- CCR9 (C-C motif chemokine receptor 9)
- TIPARP (TCDD inducible poly(ADP-ribose) polymerase)
- HES1 (hes family bHLH transcription factor 1)
- WNT7A (Wnt family member 7A)
- PKLR (pyruvate kinase L/R)
- OGT (O-linked N-acetylglucosamine (GlcNAc) transferase)
- CBLL1 (Cbl proto-oncogene like 1)
- PMM2 (phosphomannomutase 2)
- DNASE1L2 (deoxyribonuclease 1 like 2)
- NPAS2 (neuronal PAS domain protein 2)
- HLTF (helicase like transcription factor)
- COL1A1 (collagen type I alpha 1 chain)

Down-regulated or lower (37):
ACTR5, ASAH1, BRAP, CACYBP, CALM1, CALM3, CBFA2T2, CD320, CDC16, CIZ1, CLDN11, CR2, CYP3A43, DAG1, DNAH3, DOCK9, FGA, GBE1, GMNN, GYG2, H3C12, IFNA2, ITGB4, LHFPL6, NCK2,
NUP133, OR2W1, OXCT1, PAH, PARM1, PLCB3, POLG2, PTMA, SLC25A46, TGM1, TGM2, TOR1A
